Whole-Body Diabetic-Like Cdk1 Division GSE159498 1
Mus musculus, Enrichr library RNAseq Automatic GEO Signatures Mouse

Study: GSE159498
Set type: genes differentially expressed between conditions of a GEO RNA-seq study

Up-regulated or higher (250):
Smad3, Plk2, Fzd1, Ar, Tbc1d10a, Sulf2, Zfp280c, Dbp, Wnt5a, Ralgapa1, Cgref1, Cdk6, Cyp17a1, Slc22a3, Fign, Proca1, Kctd17, Frat1, 2610008E11Rik, Kcne3, Zfp78, Gm5345, Bcl9, Synpo, Smad6,
Trib3, Cyb561d1, Mup6, Slc7a5, Mogat1, P2ry2, Mcm4, Zmiz1, AC152063.15, Skp2, Rpl35a-ps2, Ptgfr, Adora1, Gm14296, Nat2, Kdg4-ps1, Dyrk3, Zfp981, Irf1, Lama5, Nipal1, Tbx3, Nat8f6, Tnfrsf19, Mup15,
Acss3, Apoa4, Rufy4, Cdk20, Gm4735, Acot4, Gprc5b, Iqce, Slc35f2, Mup19, Eva1a, Aldh3a2, Psg16, Inf2, Gabpb1, Blnk, Zc3h12d, Fnip2, Zfp984, C2cd5, Fgf21, Nr2f2, Tafa2, Cd59b, Wipf3,
Gm5859, Trim5, Gm4631, Epn2, Cxcl11, Spatc1, Papss1, Nr1d1, Sesn2, Extl1, Zfp979, Entpd5, Cyp2b9, Cd59a, Kifc5b, Mup-ps14, Ifngr2, Asah1, Rpl35a-ps3, Rabl3, AI661453, Bahcc1, Pik3ap1, Zfp39, Tlr3,
Rps6kl1, Hjurp, Prkg2, Mup-ps12, Nrde2, Cpeb1, 2210418O10Rik, Fam13a, Fam47e, Fen1, Mrgprb11-ps, Pax8, Aox1, Gins2, Sowahc, Slc16a7, Dab2ip, Fmo5, Akr1b8, Ccna2, Ptp4a3, Adnp, Ak7, Mup18, Rnf43,
Marveld1, Rab11fip5, Dusp4, Gm3883, Gys2, Cyp2a12, Dlc1, Inhbe, Galnt2, Mcm2, Cry2, Gm14308, Gm38149, Zfp40, Kank1, Cdt1, Sec22c, Zfp862-ps, Hr, Cbx2, Cidec, Gas1, Gnpda1, Zfp386, Polm,
Aen, Tmem131l, Gm5855, Psd4, Mbd4, Rffl, Cyp4a14, Tns3, Enc1, Trim12a, Lrp4, Dclre1a, Bcar3, Gm10600, Tor3a, Rreb1, Eeig1, Rara, Sptlc3, Rab23, Cd36, Fzd5, Per3, Brat1, Cyp2a5,
Tead1, Rpl35a-ps4, Mtnr1a, Prox1, Gm13169, Rpl35a-ps6, Tmem43, Rfx5, Skida1, E2f2, Itgbl1, Mup9, Cyp2a4, Bkgd, Osbpl3, Alpl, Gcfc2, Rassf5, Zfp28, Cyp2b13, Zfp433, Fam107b, Samd4, Spns2, Zfp1010,
Zfp746, Gm14295, Trim34a, Mup13, Gm10243, Wee1, Gsta2, Sipa1l3, Slc5a6, Slc15a2, Brca1, Vmn2r29, Mup17, Kctd7, Slc16a5, Rdh9, 2810021J22Rik, Trmt9b, Slc45a4, Zfp760, Bmp7, Cyp2c38, Coro7, Zfp273, Castor2,
Plk4, Cdh19, Eno1b, Acap2, Spsb1, Gm13301, Rab30, Ugt1a9, Pcsk6, Tom1l2, 2010003K11Rik, Gnai1, Kdm2b, Zfp395, Card10, Acot3, Zmat3, Golph3l, Sp5, Cidea, Cyp2a22, Trim30d, Zfp973, Slc36a1, Pnldc1

Down-regulated or lower (250):
Gm6882, Atp4a, Arhgef26, Adh6-ps1, Phyhd1, Apba2, Gm20547, Smyd1, Plg, Ddi2, Gadd45g, Irf2bp2, Cyp2c67, Ptges2, Mrpl48-ps, Shank2, Hsd3b9, Klkb1, Selenbp2, Wdr45b, Socs2, Vmp1, Zcchc3, Atp5l-ps1, Insc,
Rfxank, Caps2, Madd, Me3, Mad2l2, Onecut1, Nsd3, Phf10, Rps7-ps3, Cyp2c29, Shroom2, Polb, Gpc4, Serpina9, Uba52rt, Nob1, Prmt2ip, Glt28d2, Lsm6, Eif4ebp3, Rpl13a, Ppan, Kctd15, Comt, Tcf7l1,
Gm7652, Mkx, Ccni, Lifr, Pwwp3b, Srpk2, Ces1b, Itpr2, Cldn34c1, Hdac1, Abtb2, Gm18451, Sox5, Uspl1, Tuft1, Pagr1a, Phaf1, Gck, Bmp1, Itih1, Cyp2c68, Scara5, Agxt, Reg2, Rps6-ps4,
Frg1, Pgk1-rs7, Gm5884, Sdc4, Serpina3k, Surf6, B3galt1, Taf2, Chlsn, Gm9794, Rps18, Rps27, Rpl22l1, Ces3b, Gm8355, Rbbp4, Serpina11, Srgap3, Myo1d, Hsd3b2, Mtmr7, Tmx4, Hivep1, Prdm2, Ctsh,
Gcnt4, Rpl18a, Pprc1, Xirp1, Pglyrp2, Gnmt, Sra1, Mcm10, Ces1e, Fermt2, E2f8, Tefm, En2, Ugt2b38, Lrig1, Cdo1, Dusp1, Rgs4, Crip2, Adgrf1, Rpl14-ps1, Agtr1a, Fgb, Adck5, Slco1a4,
Prdm5, Selenoi, Atp8b1, Cnbd2, Snrpd3, Dot1l, Coq8a, Apom, Ank3, Immp1l, Lgals4, F7, Psma7, Gm29094, S100a13, Gm7536, Kdm5b, Rpl10a-ps1, Ikzf4, Slc6a12, Grb10, Olfml1, Alkbh1, Alas1, B4galt1,
Ahcyl, Sult2a8, Nnt, Serpina4-ps1, BC021767, Uvrag, Depp1, Svil, Serpinf2, Hsd3b3, Slc22a7, Gstp1, Rpl35a, Erc2, Tdg-ps, Psmd11, Pigr, Exd1, Plekhb1, Neb, Erdr1x, C8b, Gm15500, Rnf217, Tesk2,
Gtpbp4, Hmgcr, Ces2a, Adss1, Use1, Aacs, Eno1, Atp6v1g1, Hebp1, Nfib, Rgs3, Sertad4, Miga1, Rims4, Magix, Kif24, Slc25a30, Igbp1, Rrn3, Pigt, Prpf6, Rpl36a, Hamp2, Elf5, Rps24,
Tmem63b, Elovl3, Rpl30-ps10, Poli, Cyp7b1, Ablim1, Mthfr, Nat8f1, Igfbp1, Cyp2c40, Ppp4r3a, Gm10175, Ap3s1-ps2, A530084C06RIK, Cyp2c70, Hspa1a, Uba5, Phf8, Got1, Fam234b, Nectin3, Clec2d, Enho, Sik3, Lpin1,
Sptssa, Gm12918, Foxa2, Suz12, Lsm7, Ceacam1, Mpp4, Keg1, Arid5b, Hspa1b, Rpl28-ps1, Gm10259, Acsl1, Zdhhc2, Stra6l, Cdh15, Cep85, Apobec1, 9330132A10Rik, Ppp2r5a, Uck2, Gm17040, Arhgap42, Igfbp2, Lipc
